Organism: Homo sapiens
Source: Enrichr library LINCS L1000 Chem Pert
Set type: genes differentially expressed after treatment with a drug or compound
Resource: https://clue.io/

Up-regulated or higher (62):
VIPAS39, SOD2, GABBR2, PTMA, ARHGAP33, SLC22A1, CD163, RREB1, PRX, HUNK, MIF, AFG3L2, HAVCR1, MTHFD2, DTNA, MARS1, CTAG2, AAK1, FERMT2, NPEPL1, CDC14B, SFRP1, COLEC12, HLA-DRA, INHBE,
IPO9, TM9SF3, RTN3, ELK4, COL19A1, HAB1, ANAPC5, CASC3, CD58, HUS1, CCND2, ANO10, AASS, PHKA1, COPS8, DNMT1, RPA1, CYP39A1, CUL5, FBP2, ALDH6A1, ENPP1, REEP4, SERPINB13, COLQ,
CST8, HTR3A, PODXL, DNTTIP2, CSNK1G1, SPINK2, FBLN1, ISOC1, DSP, CCNE2, LSM14A, NR4A2

Down-regulated or lower (41):
- ADAM23 (ADAM metallopeptidase domain 23)
- APOC4 (apolipoprotein C4)
- APOE (apolipoprotein E)
- ARFGAP1 (ARF GTPase activating protein 1)
- ASGR2 (asialoglycoprotein receptor 2)
- BABAM2 (BRISC and BRCA1 A complex member 2)
- BRCA2 (BRCA2 DNA repair associated)
- CACYBP (calcyclin binding protein)
- CDC14B (cell division cycle 14B)
- CIB2 (calcium and integrin binding family member 2)
- CRYZ (crystallin zeta)
- CYP4A11 (cytochrome P450 family 4 subfamily A member 11)
- CYP51A1 (cytochrome P450 family 51 subfamily A member 1)
- DAG1 (dystroglycan 1)
- DMWD (DM1 locus, WD repeat containing)
- DOCK6 (dedicator of cytokinesis 6)
- EPOR (erythropoietin receptor)
- ERG (ETS transcription factor ERG)
- FLNA (filamin A)
- FLT1 (fms related receptor tyrosine kinase 1)
- FOXG1 (forkhead box G1)
- FPGS (folylpolyglutamate synthase)
- HLA-DRA (major histocompatibility complex, class II, DR alpha)
- IDUA (alpha-L-iduronidase)
- IMPG1 (interphotoreceptor matrix proteoglycan 1)
- JAK2 (Janus kinase 2)
- LARP1 (La ribonucleoprotein 1, translational regulator)
- LDB3 (LIM domain binding 3)
- NALF2 (NALCN channel auxiliary factor 2)
- NR4A3 (nuclear receptor subfamily 4 group A member 3)
- PPP2R5D (protein phosphatase 2 regulatory subunit B'delta)
- RAB27A (RAB27A, member RAS oncogene family)
- SEC22B (SEC22 homolog B, vesicle trafficking protein)
- SLC14A2 (solute carrier family 14 member 2)
- TOP2A (DNA topoisomerase II alpha)
- ZNF783 (zinc finger protein 783)
- ZNF787 (zinc finger protein 787)
- ZNF79 (zinc finger protein 79)
- ZNHIT2 (zinc finger HIT-type containing 2)
- ZNHIT3 (zinc finger HIT-type containing 3)
- ZNHIT6 (zinc finger HIT-type containing 6)

Set: CPC014 HA1E 6H-t018500-10.0
